Organism: Homo sapiens
Source: Enrichr library RNAseq Automatic GEO Signatures Human
Set type: genes differentially expressed between conditions of a GEO RNA-seq study

Up-regulated or higher (250):
ERRFI1, S100A3, SMPD1, PPFIA4, PGM1, ARHGAP45, PYGB, TSPAN9, GJC2, NHERF2, KRT8P11, BHLHE41, AKR1C3, DNAH11, ANKEF1, CHRM3, ITGA2, ALDOC, PLAAT3, DNAL4, RARG, DHRS7, PCDH18, PTPRU, LAPTM5,
CXorf38, RP11-574F21.3, ITGB5, OTUB2, MAGI1, TMEM154, AKR1B1, MARCKSL1, TRAC, MAP4K4, DBNDD1, BNIP3, LTBP2, TIMP3, PPP1R26, LMAN2L, CFAP126, TCP11L2, GRB7, EEF1A2, CD81, MPI, MMP14, STC1, IQSEC2,
ARLN, SLC16A3, AMPD3, CAPN1, PLBD2, TPST2, JAG1, STX1A, GABARAPL1, DDO, LPCAT1, WBP2, SLC67A1, NNMT, F2RL2, RNF149, RASSF2, MYZAP, DNER, RHOF, LGMN, CNOT12, ASB2, PRSS22, CHRDL1,
TBL1X, LIPG, PHETA2, AKR1C1, LEFTY1, SIRT3, SCD, NRSN2, SDK2, SRPX, NPAS2, S100A2, MYO1E, TMEM87B, PNRC1, CDKN1C, SLC17A5, H6PD, SERPINA1, NR1H3, SLC23A2, DOCK4, GXYLT2, CMTM3, GDPD5,
CD151, TRAFD1, TBC1D16, NTSR1, UBE2L6, PECAM1, CD22, ACAA2, GATD3, P4HA1, CHST11, NIPSNAP1, PGK1P2, CD276, ADCY7, GLB1, ARRB1, B3GNT4, LPXN, CST1, PRDX5, PLXNA1, PI16, BTN3A2, TUBA1A,
SUSD3, MT-ATP8, APP, ITGA5, LRATD2, AC069368.3, ACVR1B, GBP2, LDLR, DUSP6, SLC9A7, PGK1, CMBL, CAPN5, PIR, CYB5R3, PTPRA, TGFBR2, MEF2D, LSM12P1, GFPT2, TK2, CST4, HAPLN3, PFKFB4,
PCDHB9, OAS3, PPFIBP1, CD99, NOX5, TIMP1, IL7R, H1-0, RHOD, ABLIM3, CCRL2, LGALS3, TLR4, PFKL, BHLHE40, IQCN, CDC42EP2, IGFBP4, HIP1R, RHBDF2, ADAM15, RP11-73M18.2, S100A6, ENTPD6, PLB1,
THBS2, RP11-298A10.1, CLIC6, CARD6, TUBB3, VEGFA, FBXO21, CST3, COL6A2, EMC10, ITGB2, GALNT6, NDRG1, PTGS2, UBE2O, PLLP, MISO1, LMCD1, MUC4, CLDN4, F11R, SEMA6B, CD9, S100A10, PCDHGC3,
HIVEP3, HNRNPA1P7, PREX1, MIDEAS, ZCCHC24, CDS2, CERCAM, IFITM3, PSMA6, CDCP1, COL6A1, SEZ6L2, BTG1, PLOD2, SREBF1, B4GAT1, NEBL, AK4, EDEM1, TXNRD1, AHNAK2, PAM, HDAC5, PRNP, VEGFC,
RP11-529K1.3, RAB31, CLMN, ARHGEF4, NFKBIA, BATF, LAMC2, TPI1, BIN1, RNASEL, OSMR, AMBRA1, SIPA1L1, CFP, CRACR2A, DEPP1, DNAH10, CDA, AC004556.1, FBXO32, TLR9, SEMA4B, TIMP2, ARL2, CKAP4

Down-regulated or lower (250):
AC007325.3 AC008522.1 AC009950.1 AC023491.1 ACADM ADGRV1 ADRB2 AHSA2P AKAP11 ALCAM ALMS1 ANKHD1-EIF4EBP3 ANKRD10 ANKRD26 APC ARHGAP11A ARHGAP11B ARHGAP20 ARHGAP29 ATAD2 ATAD2B ATAD5 BIRC2 BLM BMP2K
BORA BRCA2 BRIP1 C18orf54 CCAR1 CCDC110 CCDC66 CCDC88A CCNE2 CCNL1 CCP110 CDC7 CDK6 CEBPZ CENPA CENPF CENPK CEP152 CEP78 CEP83 CEP85L CEP97 CHAC2 CHD1 CHORDC1
CIP2A CKAP2 CKAP2L CLHC1 CLSPN CSPP1 CWC22 DEK DEPDC1 DIAPH3 DIS3 DLGAP5 DNTTIP2 DPM1 DPY19L3 DSCC1 DST ECT2 EEF1E1 EIF2S2P4 ELK4 ERBIN EVI2A FAM111B FAM13B
FAM161A FANCI FBXO43 FER FIGN FOXN2 GEN1 GMCL1 GMNN GPATCH11 GTF2H2C H2AC18 H2BC18 H2BC5 HAT1 HAUS3 HELLS HERC4 HJURP HS3ST3B1 IFT80 IGFBP3 IGHVIII-13-1 IGSF3 JMJD1C
KCNQ5 KIF14 KIF15 KIF20B KIF23 KIF5B KNL1 LIG4 LRPPRC LRRC40 LRRC58 LRRCC1 MALT1 MIER1 MIS18BP1 MOB1A MOB1B MPHOSPH10 MRPS25 MSH2 MTBP MTIF2 MTX3 MYBL1 MZT1
N4BP2L2 NBN NCAPG NDC80 NEGR1 NEURL1B NEXN NOC3L NOP58 NUF2 NUSAP1 OTUD6B PANK3 PBK PCDH15 PCM1 PDE3B PDS5B PHF7 PIBF1 PKN2 PLAG1 PMS1 PNN PNRC2
POLQ PPIG PPIP5K2 PPP4R3B PPWD1 PREPL PRPF40A PSIP1 PTAR1 PURA PUS7L RAB40AL RABGGTB RAD54B RANBP2 RAP1GAP2 RAP2A RB1 RBM24 RBM26 RFC3 RGS4 RIMKLB RNF6 ROCK2
RP11-497H16.5 RP11-613M10.8 RP11-619A10.1 RP11-673C5.1 RRM2 RTKN2 SACS SCLT1 SGO2 SHISA2 SIKE1 SKA3 SLC16A7 SLC1A4 SLC2A3P1 SLC4A7 SLCO1B3 SLTM SMC2 SMC3 SMC4 SMC6 SNX16 SPDL1 SREK1
SRFBP1 SRSF10 SRSF11 SS18L1 SSX2IP STAG1 STAU2 STRN SYDE2 TAF9 TCF19 TIA1 TMX3 TNPO1 TPP2 TRIM36 TRIM6 TRPM7 TSPAN12 TTC14 TTC32 TTK U2SURP UBE2V2 UBL3
UBLCP1 UGGT2 USP1 USP34 VPS36 WBP4 WDR35 WDR62 XPO1 XPO4 YOD1 ZBTB2 ZC3H13 ZC3H15 ZDHHC23 ZEB1 ZFC3H1 ZFYVE16 ZNF121 ZNF37A ZNF638 ZNF644 ZRANB2 ZSCAN9 ZZZ3

Gene list: Fry Breast Malignancy Tumor-Suppressive GSE112910 2
Study: GSE112910
